Organism: Homo sapiens
Source: Harmonizome dataset RummaGEO Drug Perturbation Signatures
Set type: drug perturbation
Association: gene-drug perturbation associations by differential expression of gene following drug perturbation
Measurement: gene expression by RNA-seq

Increased expression (187):
ABHD12, ABTB1, ACTG1, ACTN4, AK2, AKR1B1, ALDH3A2, ALPK1, ANKRD50, ANO10, AP2S1, ARHGAP29, ARHGEF10L, ARPC1B, ARRDC3, ATF3, ATF5, ATP7A, AZGP1, B3GNT5, BCAP29, BEX2, BICDL1, BLVRB, BTNL2,
CALCOCO1, CAPN2, CAPN5, CASP4, CBX4, CCR2, CD99, CDON, CELSR1, CEMIP2, CFAP36, CHORDC1, CLMN, CLU, CNNM4, COX7A2, CYP2R1, DBI, DDIT3, DLGAP4, DNAJC1, EDEM2, EGF, EGFL7, ELF3,
EMD, EML2, ENTPD4, ENTPD6, EPB41L5, FAM174A, FBXO42, FLCN, FLNA, FLYWCH1, FTL, FYN, FYRD1, GABARAP, GADD45A, GADD45B, GAPVD1, GDF15, GOLGA8N, GRN, GSN, GSTK1, H2BC5, HLA-A, HLA-C,
HOPX, HSPA5, HTRA1, ID1, ID2, ID4, IFRD1, IL15, INTU, ISCU, ITPR1, JTB, KCNG1, KIAA1958, KLC1, KLHL24, LARP6, LMAN2, LURAP1L, LYST, MAP1LC3B, MAPRE3, MARCHF6, MCUR1, METAP2,
MFN1, MGMT, MKNK2, MMAB, MNMIP1, MOCOS, MOGS, NAP1L4, NCAPD3, NEBL, NR1D2, NSD3, NUCB2, OLAH, P4HA2, PACSIN2, PCID2, PHYH, PI4KA, PIR, PLAAT4, PLEKHH2, PLPP6, PMM1, PMS1,
PPP1R15A, PTK2B, PTP4A2, RAB39B, RALA, RAPGEF2, RAPH1, RELL1, RHOC, RNF10, RNF144B, RTN3, RUSC1, S100P, SASH1, SEC61A2, SERINC2, SERPINA3, SHC1, SIPA1L2, SLC16A9, SLC22A15, SLC35F6, SLC38A1, SLC3A2,
SLC49A4, SLC50A1, SLFN5, SMAD9, SMIM14, SPG21, SQSTM1, STARD4, SWI5, TBC1D20, TBC1D7, THOP1, TLCD2, TMEM140, TMEM41B, TMEM8B, TNFRSF10B, TP53INP2, TPD52L1, TTBK2, TTC39B, TULP3, UPP1, USB1, VMP1,
WBP2, WDFY2, WDR41, WIPI1, WSB1, WSB2, WWC3, ZC3H6, ZFAND2B, ZNF367, ZNF449, ZNRF2

Decreased expression (223):
ACKR3, ACOD1, AHSA1, ALDH16A1, ALDH3B2, ANK3, ARHGAP22, ARMC6, ATP1B1, ATXN7L2, AVIL, B3GALT6, B4GALT2, BCAT1, BCHE, BOP1, BUB1B, BZW2, CAPN3, CCDC169-SOHLH2, CCDC28B, CCDC86, CCND1, CDC20, CDK1,
CDK18, CENPM, CENPX, CERS1, CGREF1, CHTOP, CKB, CNKSR3, COL27A1, COQ8A, CPT1A, CTXN1, DDC, DDX42, DLX1, DSC3, E2F1, EIF3B, EIF5AL1, ENO3, EXOSC4, F12, FAM216A, FAM237B, FBL,
FOXD4L3, FOXD4L5, FOXRED2, FSD1, FUS, GALP, GASK1B, GATA2, GINS1, GLYATL1, GRB10, GTPBP10, H4C15, HES6, HMGCS2, HNRNPA1, HNRNPM, HS3ST1, HSD17B6, HYAL3, IGFBP2, IPO4, KCNJ3, KCNN2, KIF18B,
KIF20A, KLF16, KLK2, KLKB1, LBHD1, LDHA, LRFN1, LTA, LY6E, MAD2L1, MAP2K3, MARCKSL1, MAST4, MCCC2, MCM3, MCM7, METTL1, MIPEP, MIPOL1, MLKL, MTA2, MTARC1, MTHFD1, MYBBP1A, MYBL2,
MYC, NABP1, NAP1L1, NAV1, NCAPH, NEDD1, NEK6, NETO1, NFATC4, NFE2L3, NIFK, NLGN1, NME1, NOL6, NOP2, NOP56, NOP58, NRARP, NREP, NRP1, NRXN1, NTHL1, NUDC, NUDT8, NUF2,
NUP93, NUSAP1, OAF, OBSCN, PA2G4, PAFAH1B3, PAICS, PDSS1, PIGW, PITX1, PKMYT1, PLA2G2A, PLG, PMEPA1, PMF1-BGLAP, POGLUT1, POLK, POLR3K, PPP1R10, PRKAR1B, PRMT1, PRR15L, PRXL2B, PSPC1, PTCH2,
PTMA, PTN, PURA, PUS1, PXMP2, RALYL, RAMP1, RANBP1, RBMX, RCC1, RCN1, RCN3, REEP4, REXO4, RGS19, RMI2, RPUSD1, RRM2, RRS1, RUVBL1, SACK1H, SACS, SAPCD2, SEC14L3, SELL,
SEMA3G, SEPTIN3, SFXN4, SHMT1, SLC22A3, SLC29A2, SLC4A4, SMC4, SMIM45, SMTN, SNRPD2, SRSF3, SRSF7, STC2, STEAP1, STEAP3, STMN1, TACC3, TBX3, TEAD4, TFAP4, TFPI, TIMCC, TK1, TLE3,
TMEFF2, TNFRSF19, TNFSF15, TNS2, TPSG1, TRIM28, TRIP13, TRNP1, TXNRD2, U2AF2, UBAP2L, UBE2N, UGT2B15, UGT2B17, WDR54, WDR62, WNT10B, YBX1, YWHAH, ZFX, ZMIZ1, ZNF239, ZNF37A

Gene list: GSE169356_2_v_5_ivermectin_human
c4 2 dmso sample type human prostate cancer cell line cells vs c4 2 ivm8 sample type human prostate cancer cell line 8 um ivermectin 48 hours cells (RummaGEO, )
Study: GSE169356
Link: https://rummageo.com/term-search?q=GSE169356
